# AF-76-BV30_0.01uM

Organism: Homo sapiens
Source: Harmonizome dataset NIBR DRUG-seq U2OS MoA Box Gene Expression Profiles
Set type: drug perturbation
Association: gene-drug perturbation associations by differential expression of gene following drug perturbation
Measurement: gene expression by RNA-seq

Dose=0.01uM, Dalcetrapib, Cholesteryl Ester Transfer Protein (CETP) Inhibitors targeting CETP (Novartis, 6918540)

Increased expression (18):
RPS29, GSTP1, FAU, RPL38, RPL37A, RPL18A, NDUFA11, RPS16, RPLP2, COX8A, MRPL52, S100A2, RPS5, MYL2, PTCD1, C19orf33, TAGLN, SNRPD2

Decreased expression (14):
RECQL4, NFKBIA, ARF6, DHRS2, HRNR, PKM, TXNL1, RBM10, RAB5IF, TMEM98, TACC1, NSUN2, EIF1, PIGW

Link: https://pubchem.ncbi.nlm.nih.gov/compound/6918540
